Organism: Homo sapiens
Source: Enrichr library LINCS L1000 Chem Pert
Set type: genes differentially expressed after treatment with a drug or compound
Resource: https://clue.io/

Up-regulated or higher (13):
GAP43, GYS1, GNAI3, ARMH3, GDPD5, CD33, AKR1C3, DDX19A, EGFR, VAV3, PPP1R17, CEP164, BABAM2

Down-regulated or lower (13):
- INHBE (inhibin subunit beta E)
- ACSF2 (acyl-CoA synthetase family member 2)
- GGCX (gamma-glutamyl carboxylase)
- ATP2B2 (ATPase plasma membrane Ca2+ transporting 2)
- ATP2A3 (ATPase sarcoplasmic/endoplasmic reticulum Ca2+ transporting 3)
- GAPDH (glyceraldehyde-3-phosphate dehydrogenase)
- SRC (SRC proto-oncogene, non-receptor tyrosine kinase)
- POP4 (POP4 ribonuclease P/MRP subunit)
- NQO2 (N-ribosyldihydronicotinamide:quinone dehydrogenase 2)
- PLXDC1 (plexin domain containing 1)
- IGF1R (insulin like growth factor 1 receptor)
- IFNA2 (interferon alpha 2)
- SLC29A1 (solute carrier family 29 member 1 (Augustine blood group))

Gene set: CPC005 PC3 24H-l 670596-10.0
